# IGSF8

Organism: Homo sapiens
Source: Harmonizome dataset LINCS L1000 CMAP CRISPR Knockout Consensus Signatures
Set type: gene perturbation
Association: gene-gene associations by differential expression of gene A following perturbation of gene B
Measurement: gene expression by L1000 assay

immunoglobulin superfamily, member 8. This gene encodes a member the EWI subfamily of the immunoglobulin protein superfamily. Members of this family contain a single transmembrane domain, an EWI (Glu-Trp-Ile)-motif and a variable number of immunoglobulin domains. This protein interacts with the tetraspanins CD81 and CD9 and may regulate their role in certain cellular functions including cell migration and viral infection. The encoded protein may also function as a tumor suppressor by inhibiting the proliferation of certain cancers. Alternate splicing results in multiple transcript variants that encode the same protein. [provided by RefSeq, Sep 2011] (NCBI Entrez Gene Database, 93185)

Increased expression (249):
TACSTD2, ANXA3, IGFBP2, RPS4Y1, MAGEA3, DKK1, CYP4B1, IGF2BP3, FABP4, MGLL, DHRS2, SLPI, KLK11, SFRP1, EIF1AY, DEFB1, FXYD3, PSCA, CSRP2, CLTB, TNFSF10, KDM5D, GATM, DNAJA3, KRT23,
IFI44L, KLK10, GABRP, INHBB, PFKFB3, KLK7, WASHC4, PUF60, CNTN1, AKR1B10, SERPINB5, SGCE, H2BC5, VSIG4, CSRP3, UCP2, SNX11, TBC1D9, KRT7, IFI44, EZR, ISG15, TPD52, RND3, BST2,
UBE2S, MT1E, RRAGA, MVP, RASSF2, CD55, EMP1, CRK, SYNGR2, CXCL14, GPRC5A, TCF21, OXTR, TNFAIP2, C1QB, F13A1, ABLIM1, CLIC5, BLVRB, ARPP19, TCN1, TNS3, KLF5, NTRK2, RAB11FIP1,
IFIT3, ST3GAL5, EGR1, AHNAK, SLC2A1, MECOM, TFAP2C, RGCC, MYRF, IFIT1, RUNX1, AP1S1, POLR2I, STC2, SPINK1, ETHE1, ALDOB, FSD1, L1CAM, SGK1, ZNF185, BCL3, ACSL1, MT1X, GSTP1,
ELF1, DRAM1, H1-2, KLK6, IRF7, MT1HL1, PPL, MX1, BTG1, CTSH, PDZD2, AKAP12, TMPRSS4, FOLR1, PODXL, HMOX1, SOX4, LAMA2, RNASE1, HHEX, EOLA1, MT1H, GJA1, PSAP, HBB,
MME, RNASET2, KANK1, WWC1, SH3GLB2, KLK8, HSPA1A, MT1G, HSPA2, ACTN4, CRABP2, AOC1, PLPP2, RC3H2, TPBG, ALDH3B2, FADS3, CFD, GALNT7, PEA15, OXA1L, LY6E, CLU, MT2A, LRRC17,
EIF5A, CPS1, SOX9, HSD17B2, BMP4, ADAM19, SCD5, HSPB1, CA12, TSPAN5, CYBA, GPM6B, RTN2, C1QA, KRT13, ZMAT3, MRPS12, TCIM, HOXB6, CD163, ANOS1, RRAGD, EOLA2, PTCH1, CHPT1,
PELI1, KRT81, BIRC3, CXCR4, SST, BAX, FOXG1, RSL1D1, ACKR3, PFKL, ATP6AP1, CYTH1, LCP1, POLDIP2, MYOF, AREG, ZNF706, CHST15, MS4A4A, GPM6A, MSLN, TFRC, ALOX5, DDX3Y, PEG10,
MBD2, FHL2, S100A11, CLDN10, MTMR1, SCRIB, RFTN1, OSBPL3, RHOBTB3, SLC7A11, DDA1, FKBP1B, SULT1C2, MUC16, H2AC6, FOXD1, SORD, PMAIP1, KCNN4, EEF1A2, KRT19, UBE2H, HPCAL1, NOP16, HOMER1,
CP, CD164, GOLGA2, EMP2, DDR2, SCNN1A, AMDHD2, RPS6KA2, RBMS1, TFF2, NBEAL2, SLC30A1, NHERF1, PDE2A, IGFBP4, H1-0, MATN2, CTTN, ARHGEF3, LRRC1, EPS8L1, AOPEP, KLK5, YIPF5

Decreased expression (250):
SMC1A PGAM1 MAP7 COMP MMP9 STEAP1 CYP1B1 ITM2A PTGS2 CEBPA TGFB3 SRC GZMK CCL19 PRUNE2 CXCL13 CD200 NVL ENPP1 POSTN SIRT3 PARK7 CHKB LSM5 CHI3L1
TMEM47 AKAP7 CTSK PDE4DIP SERPINF1 AKAP8 CD8A COQ8A HMGB2 DCLK1 SVIL MMP12 NQO2 XIC ACAT2 SFRP4 ACAN BGN CCL5 KCNE4 MXRA8 NELL2 CCND2 ANP32E NKX2-2
LYZ MMP3 SORBS2 SNRPG CKS1B BPHL PLN CHEK2 GALNT11 TUBB2B ARG2 GYG2 RDH11 POLR2D LRRC15 SELL CHD1L CST7 MTARC1 ATP8B1 HBS1L PPP1R1A SNX10 UGT2B17 GZMB
ZNF329 MCM6 ZBTB20 DNMT3B CD3D CD2 GZMA THBS1 RAB32 STK26 AMACR RPA3 ADCY1 THBS2 DEGS1 GFOD3P FKBP11 ID4 CD69 CXCL9 PPBP ABCC4 SULF1 DLGAP5 ELN
COG7 CXCL5 FAR2 RPRD2 RANBP1 CEACAM6 TNFAIP6 NDN MMP13 GLA RCBTB2 FRZB PENK HSD17B12 KIF20A GAL BCL11B REG1B NR4A2 WDR7 IL6R POLE2 CTSZ MYO1D PCSK1
ARSL PTPRD PER3 TMEM38B STEAP3 NR0B1 TENT5C WWP2 C1QTNF3 CD52 CNMD RAPSN MACROH2A2 COCH TCAF1 BCL2 VWA1 HSPB7 ACAA2 DEK SERPINI1 KMO KDSR PARM1 SAXO6
PRKCB PRKAR1A SLC2A3 ENO1 NOX1 CYTL1 NDUFA6 MDC1 TPK1 GATA6 MYL6 KCNN2 ADGRG6 FBXO3 CYP26B1 DMBT1 OCRL HMGB1 ADGRG2 CSE1L ASPN PPP3CB ISYNA1 EDIL3 PFDN4
ALDH9A1 SLAMF7 DNM1L SMTN MAF EIF3L UAP1 INHBA NANOG THBS4 TOX3 TMBIM4 RNF125 SORBS1 LIN28A SLC44A4 VDAC3 PDE4D PDLIM3 FAM30A CPB1 GPNMB RBL2 CDC20 ZSCAN18
FAXDC2 GOLT1B TMEM106C NUDT1 FN1 PCK1 HNRNPL ANGPT1 ARMCX1 SALL2 NAP1L3 PEX7 MYRIP RGN MXRA7 ADRA2A PRKACB CMAHP ASPM FPR3 LARS1 TIMP3 VWA5A CCL20 GLO1
NCAPD3 PITPNC1 NINJ2 SNHG14 FHL1 MCM5 LGALS2 EMX2 PACSIN2 ARHGAP44 DHRS11 NID2 RARRES2 ATP6V1D AKR1B1 REG3A MICAL2 IFRD2 NSL1 RNF128 EIF1AX NTS RAB13 CHN2 SLC25A14

Link: https://ncbi.nlm.nih.gov/gene/93185
